# CPC004 HCC515 24H-meloxicam sodium-10.0

Organism: Homo sapiens
Source: Enrichr library LINCS L1000 Chem Pert
Set type: genes differentially expressed after treatment with a drug or compound
Resource: https://clue.io/

Up-regulated or higher (129):
TCP10L3, ZNF768, MAN2B1, EPS8, PPP2R5D, TJAP1, YME1L1, CLCNKB, INF2, TCTN1, BAZ2A, SNX11, ARG1, DLD, GULP1, KCNJ5, NPBWR2, ITPK1, PNP, USP15, BFSP1, ITPKC, PIN1P1, IL16, ITGB1BP1,
ITGA8, GSAP, CTSL, TGFBR2, DNAJA2, BTF3P11, OSBPL7, ENPP1, ATP2B3, POLR2I, CPSF4, COL4A3, ITGA2, TBC1D1, PPP1R14B, TMEM132A, ADCYAP1, HIC2, ADCY9, GPATCH1, ADAMTS8, EPS8L1, IPO5, WASHC3, INTS9,
KTN1, NEU2, C2CD5, PAX4, C1QB, CTRB2, GNAI1, ITGA2B, FAM234B, PNLIPRP2, CIAPIN1, OSM, CEP76, NSDHL, MAPK1IP1L, BAG3, SRCAP, CPD, CDC14B, KCNQ1, GMFB, TRPM3, NCR1, PMP22, ATP2B2,
TIMM44, IQGAP1, ADSL, KLHL35, PRKX, CCKAR, ADRA1A, LIMCH1, TRIM13, HTR5A, ADRA2A, PRPF18, LSM14A, MYCBP2, IL15, ING1, CCDC30, INO80B, RBPMS, ABHD6, PGAM1, SYTL2, PLCE1, AASS, ASB4,
DYSF, TXNRD1, LOC644450, AGER, PEBP1, PIP4K2A, EZH2, NRXN2, RFX1, LETM1, ORC1, PHKA1, APOBEC3A, GNAI3, NPR2, IFT122, FKBP1A, HNRNPH2, KCNK5, CRBN, STUM, LOXL2, IGHM, DECR2, MACF1,
SOS2, DEFB1, C1QA, KAZN

Down-regulated or lower (81):
ACSBG1, ADAMTS2, ADCY2, AKR1C1, ANKRD12, AP3S2, API5, AREG, ARFRP1, ARHGAP25, ARHGAP35, ARL2BP, ART3, ASF1A, ATG12, ATP2C1, ATP6V0E1, BABAM2, BCAT1, BNC2, CA14, CACNB1, CAPN1, CAPRIN1, CAPRIN2,
CASP10, CBLB, CCDC33, CCR2, CD55, CD81, CHRNA6, CIB2, CLDN14, CLN3, COMT, CPNE6, CRADD, CRB1, CYP17A1, CYP4B1, DDX19A, DHRS2, DNAAF2, DNAJC16, DPYD, EHD1, EHMT1, EIF1AX, ETS2,
F11R, FAM163A, FBXO38, GATA3, GNA15, GNB5, GOLGB1, GREM2, GTPBP4, HCG4B, HCN2, HDLBP, HHEX, HLA-DMA, HPCAL4, HSD17B12, IDH2, LINC01565, NOSIP, PIGB, PPP1R17, PSMA7, PSMC6, RETREG2, RFNG,
SLC37A4, SOX4, TNFRSF4, ZNF107, ZNF862, ZNF91
